Organism: Mus musculus
Source: Enrichr library RummaGEO DrugPerturbations 2025
Set type: genes differentially expressed after treatment with a drug or compound
Resource: https://rummageo.com/

Up-regulated or higher (12):
Vgll3 Ccn1 Fanca Grwd1 Nxf3 Iffo2 Utp25 Tspyl5 Tead2 Smarcad1 Irak2 Pdgfb

Down-regulated or lower (28):
Nudt13, Tkt, Tpd52, Hp, Prr16, Gpx3, Lamb3, Snx21, Agpat2, Pglyrp1, Nexmif, Ccdc69, Mrpl45, Pxmp4, Cfap47, Gls2, Atp1b1, Evc2, Cdx2, Gda, Chrdl1, Ldhd, Tmem38b, Pla2g12b, Cfap20dc,
Tfr2, Golm2, Ikbke

Gene list: GSE242049 1 V 2 GLUTATHIONE MOUSE
Study: GSE242049
